Organism: Homo sapiens
Source: Harmonizome dataset Tahoe Therapeutics Tahoe 100M Perturbation Atlas
Set type: drug perturbation
Association: gene-drug perturbation associations by differential expression of gene following drug perturbation
Measurement: gene expression by RNA-seq

Increased expression (100):
- SOD2 (superoxide dismutase 2)
- MYH9 (myosin heavy chain 9)
- EEF2 (eukaryotic translation elongation factor 2)
- PHLDB2 (pleckstrin homology like domain family B member 2)
- FLNA (filamin A)
- CFB (complement factor B)
- IGFN1 (immunoglobulin like and fibronectin type III domain containing 1)
- PLIN2 (perilipin 2)
- ATP2B4 (ATPase plasma membrane Ca2+ transporting 4)
- P4HA2 (prolyl 4-hydroxylase subunit alpha 2)
- KCNMA1 (potassium calcium-activated channel subfamily M alpha 1)
- DST (dystonin)
- RNF213 (ring finger protein 213)
- GBE1 (1,4-alpha-glucan branching enzyme 1)
- CEP250 (centrosomal protein 250)
- IGFBP3 (insulin like growth factor binding protein 3)
- CADM1 (cell adhesion molecule 1)
- IFIT2 (interferon induced protein with tetratricopeptide repeats 2)
- CALR (calreticulin)
- FBXO32 (F-box protein 32)
- TUBB (tubulin beta class I)
- GBP2 (guanylate binding protein 2)
- ACTG1 (actin gamma 1)
- SEMA3C (semaphorin 3C)
- AHNAK (AHNAK nucleoprotein)
- ABI3BP (ABI family member 3 binding protein)
- HLA-C (major histocompatibility complex, class I, C)
- FLNB (filamin B)
- IFIT1 (interferon induced protein with tetratricopeptide repeats 1)
- RPL3 (ribosomal protein L3)
- PPP1R15A (protein phosphatase 1 regulatory subunit 15A)
- ANXA1 (annexin A1)
- KLF7 (KLF transcription factor 7)
- ARID5B (AT-rich interaction domain 5B)
- FILIP1L (filamin A interacting protein 1 like)
- RPS4X (ribosomal protein S4 X-linked)
- ADM (adrenomedullin)
- RND3 (Rho family GTPase 3)
- LRRFIP1 (LRR binding FLII interacting protein 1)
- PPFIA4 (PPFI scaffold protein A4)
- SDK1 (sidekick cell adhesion molecule 1)
- PLEC (plectin)
- GOPC (golgi associated PDZ and coiled-coil motif containing)
- SFTPA2 (surfactant protein A2)
- IFIT3 (interferon induced protein with tetratricopeptide repeats 3)
- WTAP (WT1 associated protein)
- KYNU (kynureninase)
- SLC2A1 (solute carrier family 2 member 1)
- PTPRF (protein tyrosine phosphatase receptor type F)
- AGTPBP1 (ATP/GTP binding carboxypeptidase 1)
- NUMA1 (nuclear mitotic apparatus protein 1)
- NACA (nascent polypeptide associated complex subunit alpha)
- TRIM25 (tripartite motif containing 25)
- FNIP2 (folliculin interacting protein 2)
- GBP1 (guanylate binding protein 1)
- CAVIN1 (caveolae associated protein 1)
- PCBP3 (poly(rC) binding protein 3)
- APOL2 (apolipoprotein L2)
- APOL1 (apolipoprotein L1)
- GYS1 (glycogen synthase 1)
- ROS1 (ROS proto-oncogene 1, receptor tyrosine kinase)
- NRN1 (neuritin 1)
- TNFAIP3 (TNF alpha induced protein 3)
- CTNND1 (catenin delta 1)
- DCBLD1 (discoidin, CUB and LCCL domain containing 1)
- LMNA (lamin A/C)
- GALNT2 (polypeptide N-acetylgalactosaminyltransferase 2)
- COL5A2 (collagen type V alpha 2 chain)
- RNF144B (ring finger protein 144B)
- FAM219A (family with sequence similarity 219 member A)
- AHNAK2 (AHNAK nucleoprotein 2)
- NONO (non-POU domain containing octamer binding)
- TUFT1 (tuftelin 1)
- ABLIM3 (actin binding LIM protein family member 3)
- CNOT12 (CCR4-NOT transcription complex subunit 12)
- DDIT4 (DNA damage inducible transcript 4)
- SRSF3 (serine and arginine rich splicing factor 3)
- MINK1 (misshapen like kinase 1)
- NFE2L1 (NFE2 like bZIP transcription factor 1)
- COL8A1 (collagen type VIII alpha 1 chain)
- PALLD (palladin, cytoskeletal associated protein)
- ITPR3 (inositol 1,4,5-trisphosphate receptor type 3)
- NNMT (nicotinamide N-methyltransferase)
- RSAD2 (radical S-adenosyl methionine domain containing 2)
- RBCK1 (RANBP2-type and C3HC4-type zinc finger containing 1)
- ZHX2 (zinc fingers and homeoboxes 2)
- RPL4 (ribosomal protein L4)
- VAC14 (VAC14 component of PIKFYVE complex)
- DPYSL3 (dihydropyrimidinase like 3)
- ENAH (ENAH actin regulator)
- LHFPL2 (LHFPL tetraspan subfamily member 2)
- ATF3 (activating transcription factor 3)
- EIF4H (eukaryotic translation initiation factor 4H)
- PPL (periplakin)
- AHR (aryl hydrocarbon receptor)
- OPTN (optineurin)
- YWHAH (tyrosine 3-monooxygenase/tryptophan 5-monooxygenase activation protein eta)
- ANKS1B (ankyrin repeat and sterile alpha motif domain containing 1B)
- ARHGDIA (Rho GDP dissociation inhibitor alpha)
- STC2 (stanniocalcin 2)

Decreased expression (100):
- DCBLD2 (discoidin, CUB and LCCL domain containing 2)
- CD44 (CD44 molecule (IN blood group))
- NAMPT (nicotinamide phosphoribosyltransferase)
- GAPDH (glyceraldehyde-3-phosphate dehydrogenase)
- IQCJ-SCHIP1 (IQCJ-SCHIP1 readthrough)
- AKAP12 (A-kinase anchoring protein 12)
- HMGA2 (high mobility group AT-hook 2)
- IL1RAPL1 (interleukin 1 receptor accessory protein like 1)
- VCAN (versican)
- STC1 (stanniocalcin 1)
- EGR1 (early growth response 1)
- GLIS3 (GLIS family zinc finger 3)
- ELL2 (elongation factor for RNA polymerase II 2)
- ITGB1 (integrin subunit beta 1)
- RPS6 (ribosomal protein S6)
- SPARC (secreted protein acidic and cysteine rich)
- FRMD4A (FERM domain containing 4A)
- PDE10A (phosphodiesterase 10A)
- NAV2 (neuron navigator 2)
- FN1 (fibronectin 1)
- ITGA2 (integrin subunit alpha 2)
- VIM (vimentin)
- RTN4 (reticulon 4)
- ZSWIM6 (zinc finger SWIM-type containing 6)
- VCL (vinculin)
- MSN (moesin)
- CDCP1 (CUB domain containing protein 1)
- JMJD1C (jumonji domain containing 1C)
- CDH13 (cadherin 13)
- FNDC3B (fibronectin type III domain containing 3B)
- ITGA3 (integrin subunit alpha 3)
- RUNX1 (RUNX family transcription factor 1)
- GOLGA4 (golgin A4)
- COL6A3 (collagen type VI alpha 3 chain)
- HSP90AB1 (heat shock protein 90 alpha family class B member 1)
- SPAG9 (sperm associated antigen 9)
- TFPI (tissue factor pathway inhibitor)
- MT2A (metallothionein 2A)
- ZBTB38 (zinc finger and BTB domain containing 38)
- CTNNB1 (catenin beta 1)
- IER3 (immediate early response 3)
- PHLDA1 (pleckstrin homology like domain family A member 1)
- ASPH (aspartate beta-hydroxylase)
- UBA6 (ubiquitin like modifier activating enzyme 6)
- CENPF (centromere protein F)
- PTPN12 (protein tyrosine phosphatase non-receptor type 12)
- CCNL1 (cyclin L1)
- ERRFI1 (ERBB receptor feedback inhibitor 1)
- SNX9 (sorting nexin 9)
- STAT1 (signal transducer and activator of transcription 1)
- EFNA5 (ephrin A5)
- ANXA2 (annexin A2)
- EXT1 (exostosin glycosyltransferase 1)
- VMP1 (vacuole membrane protein 1)
- AGAP1 (ArfGAP with GTPase domain, ankyrin repeat and PH domain 1)
- GPC6 (glypican 6)
- SFRP1 (secreted frizzled related protein 1)
- RPS2 (ribosomal protein S2)
- SIPA1L1 (signal induced proliferation associated 1 like 1)
- KMT2E (lysine methyltransferase 2E (inactive))
- SERPINE1 (serpin family E member 1)
- ZFAND3 (zinc finger AN1-type containing 3)
- RB1CC1 (RB1 inducible coiled-coil 1)
- HSP90AA1 (heat shock protein 90 alpha family class A member 1)
- PITPNC1 (phosphatidylinositol transfer protein cytoplasmic 1)
- TBC1D8 (TBC1 domain family member 8)
- HMGA1 (high mobility group AT-hook 1)
- TOP1 (DNA topoisomerase I)
- TPM1 (tropomyosin 1)
- BICC1 (BicC family RNA binding protein 1)
- PPARD (peroxisome proliferator activated receptor delta)
- SYAP1 (synapse associated protein 1)
- ICAM1 (intercellular adhesion molecule 1)
- NF1 (neurofibromin 1)
- NAV1 (neuron navigator 1)
- RAB7A (RAB7A, member RAS oncogene family)
- ZNF292 (zinc finger protein 292)
- MORF4L2 (mortality factor 4 like 2)
- MARCKS (myristoylated alanine rich protein kinase C substrate)
- PKM (pyruvate kinase M1/2)
- DUSP5 (dual specificity phosphatase 5)
- PPFIBP1 (PPFIB scaffold protein 1)
- TOP2A (DNA topoisomerase II alpha)
- NT5E (5'-nucleotidase ecto)
- HIF1A (hypoxia inducible factor 1 subunit alpha)
- IGF2BP2 (insulin like growth factor 2 mRNA binding protein 2)
- MKI67 (marker of proliferation Ki-67)
- SLC35F3 (solute carrier family 35 member F3)
- NIPBL (NIPBL cohesin loading factor)
- FNIP1 (folliculin interacting protein 1)
- SMAD3 (SMAD family member 3)
- YWHAZ (tyrosine 3-monooxygenase/tryptophan 5-monooxygenase activation protein zeta)
- RPS24 (ribosomal protein S24)
- NUCKS1 (nuclear casein kinase and cyclin dependent kinase substrate 1)
- PTBP3 (polypyrimidine tract binding protein 3)
- RICTOR (RPTOR independent companion of MTOR complex 2)
- RAI14 (retinoic acid induced 14)
- ERBIN (erbb2 interacting protein)
- RBM39 (RNA binding motif protein 39)
- MCL1 (MCL1 apoptosis regulator, BCL2 family member)

Gene list: Trametinib_SNU-423
Trametinib perturbation in SNU-423 cell line (Tahoe Therapeutics)
